# Caco2 Lactoferrin Methotrexate-Lactoferrin Co-Exposure GSE140066 3

Organism: Homo sapiens
Source: Enrichr library RNAseq Automatic GEO Signatures Human
Set type: genes differentially expressed between conditions of a GEO RNA-seq study

Up-regulated or higher (250):
INO80B, UBE2Q2P1, MSRB2, WHRN, FHOD1, PPP1R12C, RP11-574F21.3, KLHL25, MAMDC4, ZNF256, SLC10A3, VPS9D1, PML, FPGS, SNX18, YBX3, TMEM243, ABCB8, EDNRB, GATD1, CREB5, DVL1, ROM1, ANKRD13D, OTUD7A,
POLR2L, A1BG, NFASC, TRABD, DRAP1, FAM156B, RP11-295P9.13, PPP1R14C, GRK4, SH3RF3, MTATP6P1, PSMD8, ZNF843, GPM6B, TEX14, MTCO1P12, RTN1, ADORA1, STUB1, TMEM184B, TPGS1, C11orf68, GPSM1, SBNO2, TRAPPC5,
HERC3, CCDC85B, MT-ATP8, FOXC1, TKT, TMEM39B, TAS1R3, GPS2, BTBD6, PTPRS, CA5A, TGFB1, PLD3, MTSS2, DGCR6L, TRPV2, TRPT1, ALX3, CHPF, RNPEPL1, ARHGAP30, MYO9B, RP11-96O20.4, ANGPTL6, VPS28,
HSPB1, CYSTM1, ZBTB22, LRRC34, RNASEK-C17orf49, MTRNR2L6, GRAMD1A, TWF2, PDE4A, DUSP23, ADGRG2, FBXO10, AC138969.4, MICOS13, LAMTOR2, CNIH3, C1orf122, REPS2, C18ORF21, TMEM115, MAP3K10, DDT, FLNA, ANOS1, JUND,
SPEF2, HABP4, MTRNR2L8, ANKRD13B, PHACTR1, SIX5, SSBP2, LONP1, FXR2, ARPC1B, SLC22A17, MSX1, ADRB1, ALG14, PSMC1P1, G6PD, MYO1C, RET, FTSJ1, CDKN2A, AGAP2, SENP3, FJX1, FDXR, CARD19,
HPS1, USP20, NFKBIL1, FXN, RMDN3, WNT2B, GCDH, TAX1BP3, PPM1F, CH17-472G23.4, GPX1, SPRY3, SLC22A16, FAM151B, MRPL41, IGFBP2, NIBAN2, EEPD1, PRSS53, MAPK12, RP11-366M4.11, SLC25A28, DNAH17, POMZP3, RP11-211G3.2,
METRN, ISOC2, RP11-162P23.2, CEP170B, NDUFAF3, FBXL8, SLC25A11, KRABD2, MFSD12, BIN3, PHLDA1, HES6, DMAC1, TMEM259, BORCS6, ICAM2, CBX6, PSCA, WIZ, B3GAT3, SLC38A10, FHIP2B, MCRIP2, ZDHHC8, PLEKHA3,
F8A1, HGS, KLF15, TSHZ1, EMC6, COL9A3, NFKB2, PHLDA2, CMTM7, SYNGR1, WFDC1, RP11-958N24.1, NAA10, ASPNAT, ITPKB, ARHGAP22, TNR, SLC9A5, ASIC1, CPT1C, PEX14, DUS1L, NLGN2, NPAS1, TBKBP1,
TUBB6, SMG1P3, TRMT2A, UNKL, SEPTIN4, CRABP2, SPSB3, LIMD2, UBALD1, NPDC1, FSCN1, SLC25A22, EML2, NDUFAF8, TUSC1, TEKT4P2, BBLN, TSPAN4, RELB, INAFM1, DAPK3, TMX2P1, NUDT14, RUFY3, CD81,
DUSP5, RPL23AP53, C17orf107, PCDHB13, RHOD, RNF19B, SPACA6, ADAM15, PEX39, FLYWCH2, CACNB1, B3GALT4, RP11-514P8.6, ACAP3, PIM3, THEM6, PTRH1, ATF5, AKT2, GNAT1, ARHGAP23, FAM43A, ELOC, WNT5B, TUBB3

Down-regulated or lower (250):
A2M, AADAC, ABCC3, AC018641.7, ADGRG6, ADGRG7, ADGRV1, ADH6, ADNP, AFP, AL365181.1, ANGPTL3, ANKRD18CP, ANKRD26, ANKRD27, ANXA13, ARHGAP12, ARHGAP42, ARID2, ARID4B, ARL15, AS3MT, ASTE1, ATAD5, ATF7IP,
ATOH1, B3GALT5, BAAT, BCAS1, BCL2L14, BCO1, BIRC6, BRWD3, BTNL8, BX004987.1, C15orf62, C4BPA, CCDC6, CD24, CD300LF, CDC25C, CDH16, CDK19, CDK7, CDS1, CEACAM18, CEP192, CFB, CFTR, CHD6,
CLDN16, CLIC5, CLRN3, CNOT1, COL17A1, CPNE6, CTD-2550O8.5, CTPS2, CWF19L2, DCP2, DEFB1, DEPDC7, DLGAP5, DMBT1, DNMBP, DOP1A, ECT2, EHF, EHHADH, ELOVL7, EXOSC10, FAAH2, FAM111A, FAM111B, FAM162A,
FBP2, FGB, FILIP1L, FLRT3, FRAS1, FRK, FZD3, G2E3, GALNT5, GCNT3, GCSHP5, GOLGA2P5, GPATCH1, GPR19, GSTA1, GSTA2, GUCY2C, H2AC13, H3P6, H4C3, HAVCR1, HEPACAM2, HHLA2, HSD17B11, IGSF23,
IQCB1, IRF6, ITGB6, JAKMIP2, KDM6A, KIAA1958, KIF20B, KIF5C, KIN, KLHL13, KLK1, KNG1, KNTC1, LCT, LGALS2, LGR6, LGSN, LRMDA, LSM12P1, LY75, LYPD6, MALRD1, MARVELD2, MCTP2, MED14,
MEP1A, MGAM2, MGME1, MIER3, MLLT10, MLLT3, MTA3, MTF2, MTTP, MUC13, MUC17, MYO6, N4BP2, NCOA3, NEURL1, NF1, NIPAL1, NLK, NPAT, NR1I3, NR5A2, OBI1, OSER1, PAG1, PAH,
PALB2, PARD3B, PARP14, PBRM1, PDGFRL, PDSS1, PHIP, PIWIL2, PLEKHA5, PLEKHA8, PLS3, POF1B, POLR3A, PON3, PRIM1, PRIM2, PRR15L, PTPN3, PUM2, QSER1, RALGAPB, RALGPS1, RANBP2, RAPGEF5, RARB,
RASGRP2, RBM28, RBM7, RDX, REEP1, RP1-152L7.5, RP11-407N17.3, RP13-16H11.9, RPL36A, RPL39, RPL9P8, RPS27, RSF1, RYR2, SBNO1, SCML2, SCML4, SERPINB1, SERPINC1, SI, SLC11A2, SLC16A4, SLC26A2, SLC27A2, SLC30A10,
SLC40A1, SLC44A3, SLC44A5, SLPI, SMC3, SMIM24, SMLR1, SNRNP48, SNX30, SORBS2, SORL1, SOX5, SPTLC2, SPTLC3, STOX1, STXBP4, SULT1A4, SULT1B1, SULT2A1, SUSD4, SYK, SYT2, SYTL5, TC2N, TDP1,
TDRD7, THOC2, THRB, TINAG, TLDC2, TM4SF4, TMEM139, TMEM253, TNNI1, TRPC3, TRPM6, TSPAN6, TUBB4A, UGT2A3, UPF2, USP28, USP54, VSTM5, ZNF33A, ZNF33B, ZNF507, ZNF512, ZNF711, ZNF853, ZW10

Study: GSE140066
